MRPL13
Homo sapiens, CM4AI KOLF21J CRISPRi Gene Perturbation Atlas, Harmonizome

Up-regulated genes (410):
A2M, A3GALT2, ABCA9, ABCG8, ABHD1, ABI3BP, ABTB1, ACOT2, ACP2, ACTA2, ACTL8, ADAM2, ADAM29, ADAMTS18, ADGRG7, ADSS1, AFAP1L1, AK4, ALG8, ANKLE1, ANO1, APBA2, ARHGDIB, ARHGDIG, ARHGEF25,
ARMCX6, ARNT, ASIC1, ATP2A1, ATP6V1C2, ATP8B4, AURKC, BARX1, BCAN, BCL2L2, BEST4, BLOC1S3, BRDT, C11orf52, C16orf96, C19orf73, C1orf116, C5, C5AR1, CA1, CA13, CALCA, CALR3, CAPN2, CARD14,
CBY2, CBY3, CCDC163, CCDC183, CCDC191, CCDC22, CCDC66, CCDC81, CCDC88B, CCDC9B, CCN3, CCN5, CCNP, CCT5, CD160, CD300A, CD38, CD44, CD68, CDC42, CDH10, CDH26, CDKN1A, CEACAM19, CEMIP2,
CEP104, CFAP126, CFAP210, CFAP58, CFAP70, CGREF1, CHAD, CHCT1, CIART, CLCN5, CLDN19, CLEC18B, CLEC4D, CLIC5, CLXN, CNGB3, CNOT11, CNOT7, CORO1A, COX7A1, CPXM1, CRTAC1, CRX, CRYBA1, CRYBB1,
CRYGB, CTF1, CTRL, CUX1, CWF19L2, CYP2B6, CYP3A5, DCAF12L2, DCC, DCTPP1, DDB2, DDN, DELE1, DGAT2, DGKG, DNAJC5G, DNAL4, DOHH, DPF3, DPPA3, DUSP10, EFHB, EFNA1, EI24, EIF4A3,
ELP4, ENDOD1, ENKUR, ETNPPL, ETV3L, ETV7, F11, F13A1, FABP6, FAIM2, FAM161A, FAM167B, FAM222A, FAM43B, FAT2, FCER1G, FGF10, FGF18, FGF23, FGF4, FGF8, FGL2, FKBP4, FOXR1, FRAT1,
FSHR, GABRB1, GABRB2, GABRR1, GAS1, GDF15, GDPD5, GGN, GLB1L2, GLIS1, GLRA3, GLRB, GPR82, GPX3, GRIN3B, GSTT2, GUCY2F, H2BC12, H2BC21, H4C4, H4C6, HAL, HEY1, HOGA1, HPS6,
HTR2B, HTR3E, HYLS1, IL11, IL12A, IL17RC, INPP1, IRF7, IRX5, ISCU, ITGA10, ITGA11, ITGB4, KCND1, KCNH4, KCTD16, KDM2A, KDSR, KHNYN, KIRREL2, KSR1, LAG3, LAMP5, LBP, LDB3,
LDLRAD2, LETM2, LIF, LINC02798, LIPH, LOC107986837, LRMDA, LRRC42, LRRIQ3, LRRTM2, MAP3K6, MAP4K1, MAP7D2, MAPK8IP2, MARCHF10, MATCAP2, MCPH1, MEF2B, MELTF, METTL24, MGAM2, MKX, MRPL47, MSC, MST1,
MUC1, MYH11, MYL5, NAP1L5, NAT2, NBPF11, NBPF8, NCKAP5L, NDUFA11, NDUFA6, NOTCH1, NPIPA2, NPIPB5, NPIPB7, NPIPB8, NR1H4, NT5C3A, NT5DC4, OAS3, ODAD1, OR2A14, OR2AG1, OR2I1, OR56A4, ORMDL3,
OTX1, OVCH1, OVGP1, P2RY12, P2RY2, PANX2, PARP9, PATL2, PAX6, PBRM1, PCDHB1, PCDHB14, PCDHGB7, PCSK1N, PEX2, PGPEP1, PHF24, PIGZ, PIRT, PITPNM3, PLA2G2A, PLAC8, PLAT, PLIN5, PLK5,
PLPBP, PMP2, PODNL1, PPEF1, PPT2, PPY, PQBP1, PRDM4, PRH1-TAS2R14, PRKAR1B, PRL, PRPF19, PRR29, PRRG4, PRRT1, PRSS22, PRTN3, PSORS1C2, PTPRN, PVRIG, PYY, QARS1, QRICH2, R3HCC1, RAB38,
RAVER2, RBFOX1, RBMX2, RDM1, RDX, RETREG1, RGS2, RNASE1, RNF112, RNF113A, RNF25, RNPEPL1, ROM1, RUMY3, S100A14, S100G, S100Z, SAMD14, SCARA5, SCARF2, SCD5, SCT, SEC14L4, SEMA7A, SHD,
SLC11A1, SLC16A5, SLC1A2, SLC22A9, SLC25A48, SLC2A9, SLC31A2, SLC44A4, SLC4A9, SLC5A11, SLC6A18, SLC8A3, SLCO4C1, SMAP2, SMCO3, SMKR1, SNAPC2, SNRPA, SNX6, SORBS2, SOWAHD, SOX7, SPA17, SPATA16, SPATA9,
SPMIP3, SPOPL, SRA1, STAB1, STK31, STK38L, STRIT1, SUGCT, SULT1A4, SUPT16H, TAMALIN, TBC1D2, TBX6, TECTA, TEPSIN, TEX48, TIE1, TIGD3, TMED7, TMEM213, TMEM237, TMIE, TMX1, TNC, TOR2A,
TRAF5, TRPV4, TSHR, TSHZ1, TTC39A, TUBA1B, UBE2QL1, UBIAD1, UPK2, UROS, USP26, USP50, VENTX, VSTM2B, WDR6, WDR91, WFIKKN1, XIRP2, XKR7, XKRX, XRN1, YWHAZ, ZBTB16, ZBTB32, ZBTB40,
ZC3H11C, ZC3H12A, ZCWPW2, ZFHX2, ZNF221, ZNF256, ZNF385B, ZNF487, ZNF527, ZNF596
